# BRD-K85402309_dovitinib_MDAMB231_3_h_1.11_um

Organism: Homo sapiens
Source: Harmonizome dataset LINCS L1000 CMAP Signatures of Differentially Expressed Genes for Small Molecules
Set type: small molecule perturbation
Association: gene-small molecule associations by differential expression of gene following small molecule perturbation
Measurement: gene expression by L1000 assay

Increased expression (36):
- 1060P11.3
- ANXA1 (annexin A1)
- ANXA2 (annexin A2)
- APOE (apolipoprotein E)
- ASNS (asparagine synthetase (glutamine-hydrolyzing))
- BASP1 (brain abundant membrane attached signal protein 1)
- CCL4 (C-C motif chemokine ligand 4)
- CCND2 (cyclin D2)
- CDH1 (cadherin 1)
- CHAC1 (ChaC glutathione specific gamma-glutamylcyclotransferase 1)
- CHIC2 (cysteine rich hydrophobic domain 2)
- CLEC7A (C-type lectin domain containing 7A)
- COL21A1 (collagen type XXI alpha 1 chain)
- CX3CR1 (C-X3-C motif chemokine receptor 1)
- CXCL14 (C-X-C motif chemokine ligand 14)
- DDIT4 (DNA damage inducible transcript 4)
- DEPTOR (DEP domain containing MTOR interacting protein)
- EPCAM (epithelial cell adhesion molecule)
- ESR1 (estrogen receptor 1)
- FCGR1BP (Fc gamma receptor Ib, pseudogene)
- FDFT1 (farnesyl-diphosphate farnesyltransferase 1)
- GRIA2 (glutamate ionotropic receptor AMPA type subunit 2)
- LRRC17 (leucine rich repeat containing 17)
- LYN (LYN proto-oncogene, Src family tyrosine kinase)
- MOK (MOK protein kinase)
- NEFL (neurofilament light chain)
- PCP4 (Purkinje cell protein 4)
- RPL39L (ribosomal protein L39 like)
- SAT1 (spermidine/spermine N1-acetyltransferase 1)
- SERPINA1 (serpin family A member 1)
- SMAD3 (SMAD family member 3)
- SUV39H1 (SUV39H1 histone lysine methyltransferase)
- TM4SF4 (transmembrane 4 L six family member 4)
- TPD52L1 (TPD52 like 1)
- TUSC3 (tumor suppressor candidate 3)
- TYROBP (transmembrane immune signaling adaptor TYROBP)

Decreased expression (30):
AREG, BST2, CADM1, CCND1, CHN1, CLEC2B, COL9A3, CREB1, DHRS2, EZR, FN1, GSTM3, HES1, HMGCS2, KLF6, MAGEA3, MAGEA6, MXRA5, PEG10, PROM1, PTBP1, RGCC, S100A2, SLC26A2, SLC5A3,
TIMP3, TRIL, VCAN, XIST, ZEB1
